Organism: Homo sapiens
Source: Enrichr library LINCS L1000 Chem Pert
Set type: genes differentially expressed after treatment with a drug or compound
Resource: https://clue.io/

Up-regulated or higher (151):
INHBE, CTF1, C5, SMC1A, ANAPC13, SPPL2B, SERPINB3, KIF5C, INVS, CCDC144A, MAP2K2, IL15, FSCN1, ATP1B1, IL12A, RPL18, INSL6, IVNS1ABP, SNCA, COL1A1, DICER1, CDC45, CAP1, IDS, HDAC6,
SLC30A10, ZNHIT6, CCL25, CYP2J2, DKC1, PODNL1, ATXN10, PRX, NQO2, TCP10L3, ADRB3, NRIP3, SLC38A6, CCHCR1, ABCA3, NPEPL1, IGFBP1, KAZN, CCDC47, GAPDH, ZNHIT1, CAPG, TCF3, FBXO9, NR0B2,
SPINK2, CBX3, ZRSR2, TNK2, PLSCR2, KCND3, ZNHIT2, ACTL7A, RPA1, HSD17B11, CPOX, SLC29A1, GPC4, PTK2B, MTMR7, SQLE, COPS7A, CD40, ZPBP, RIMS2, ZNF783, CPNE6, ZNF787, SPEN, BRD3OS,
GTF2IRD1, BMP3, AGRN, KNL1, ASRGL1, ABCA4, ZMYM6, ASPN, ADAMTS7, ADAR, NPAT, RREB1, HEMK1, UBE2C, NR0B1, CEP76, RFPL2, UTP25, CHEK1, GYS1, ADAM10, ATRX, CDV3, RNF34, RBM15B,
PPP1R14B, PLS1, NBR1, ANK2, CDH3, ZNF79, MTCL1, ECD, CA4, APOE, BHLHE40, ABCA5, ADH5, NOTCH1, KLHL9, IL27RA, TAOK1, PLS3, MVB12B, TM9SF1, ZNF329, NPM1, JPT2, LONP2, WWOX,
ALG12, PPP1CA, TGM2, ADAM12, PRP4K, SERPINB13, CYP2E1, ALDH7A1, PLXNA1, AHCYL2, NOSIP, CA12, ZNHIT3, ENDOU, NCR3, FERRY3, NRF1, DLEC1, RASGRP2, ABCA6, PEG10, MEIS3P1, OAT, PRPF18, GDI2,
NUDT21

Down-regulated or lower (59):
- ME2 (malic enzyme 2)
- C22orf31 (chromosome 22 open reading frame 31)
- RECK (reversion inducing cysteine rich protein with kazal motifs)
- CACNA1I (calcium voltage-gated channel subunit alpha1 I)
- GTF2E2 (general transcription factor IIE subunit 2)
- ART3 (ADP-ribosyltransferase 3 (inactive))
- KIAA0753 (KIAA0753)
- FGF12 (fibroblast growth factor 12)
- ADGRB1 (adhesion G protein-coupled receptor B1)
- ABCG1 (ATP binding cassette subfamily G member 1)
- HSD17B12 (hydroxysteroid 17-beta dehydrogenase 12)
- CCL22 (C-C motif chemokine ligand 22)
- DNTTIP2 (deoxynucleotidyltransferase terminal interacting protein 2)
- ARTN (artemin)
- ACOX1 (acyl-CoA oxidase 1)
- BRCA2 (BRCA2 DNA repair associated)
- TMEM230 (transmembrane protein 230)
- CAPZA2 (capping actin protein of muscle Z-line subunit alpha 2)
- CHL1 (cell adhesion molecule L1 like)
- TERF2IP (TERF2 interacting protein)
- ARNT (aryl hydrocarbon receptor nuclear translocator)
- CAPRIN2 (caprin family member 2)
- FN1 (fibronectin 1)
- SLC25A14 (solute carrier family 25 member 14)
- ANKRD12 (ankyrin repeat domain 12)
- MAOB (monoamine oxidase B)
- ZMYM2 (zinc finger MYM-type containing 2)
- ERG (ETS transcription factor ERG)
- BCL2A1 (BCL2 related protein A1)
- EP300 (EP300 lysine acetyltransferase)
- CEACAM1 (CEA cell adhesion molecule 1)
- H2AC15 (H2A clustered histone 15)
- ATP2C1 (ATPase secretory pathway Ca2+ transporting 1)
- FLJ11292
- CYP1A1 (cytochrome P450 family 1 subfamily A member 1)
- BBLN (bublin coiled coil protein)
- CFLAR (CASP8 and FADD like apoptosis regulator)
- DDX3X (DEAD-box helicase 3 X-linked)
- ATP5MJ (ATP synthase membrane subunit j)
- CALML5 (calmodulin like 5)
- CCDC59 (coiled-coil domain containing 59)
- TMEM109 (transmembrane protein 109)
- GORASP2 (golgi reassembly stacking protein 2)
- PRCP (prolylcarboxypeptidase)
- C11orf71 (chromosome 11 open reading frame 71)
- POP4 (POP4 ribonuclease P/MRP subunit)
- NUSAP1 (nucleolar and spindle associated protein 1)
- ACAT2 (acetyl-CoA acetyltransferase 2)
- AAK1 (AP2 associated kinase 1)
- PLA2G15 (phospholipase A2 group XV)
- RGS2 (regulator of G protein signaling 2)
- ELOC (elongin C)
- CXCR4 (C-X-C motif chemokine receptor 4)
- BAHD1 (bromo adjacent homology domain containing 1)
- PLSCR1 (phospholipid scramblase 1)
- ASPH (aspartate beta-hydroxylase)
- HNRNPF (heterogeneous nuclear ribonucleoprotein F)
- WNT6 (Wnt family member 6)
- TLR5 (toll like receptor 5)

Gene list: CPC001 HA1E 6H-imd 0354-10.0
